Organism: Mus musculus
Source: Enrichr library RNAseq Automatic GEO Signatures Mouse
Set type: genes differentially expressed between conditions of a GEO RNA-seq study

Up-regulated or higher (250):
2900026A02Rik, Acox1, Adam9, Adamts10, Adgrg1, Adipor2, Ago3, Ago4, Alcam, Ampd2, Angpt1, Anks1, Aplp2, Apoe, App, Por, Arglu1, Arhgap21, Arhgap31, Arih2, Arl5b, Arrdc3, Art4, Atp10a, Atp2b4,
Atxn7, Bhlhe40, Bmpr2, Ca2, Cbx6, Ccnd1, Ccnl1, Ccnl2, Cd63, Cd9, Cd93, Cdc42bpb, Cdk11b, Cdk6, Cep170b, Clip2, Clstn1, Cmas, Cmtm4, Cnot12, Creg1, Crem, Csnk1e, Csrp2, Ctla2a,
Ctnnd1, Ctsd, Ctsl, Def8, Dennd4a, Dgat1, Dnajb6, Dnmbp, Dock9, Dot1l, Dst, Dtx3, Dusp5, Dusp6, Dyrk3, Ece1, Eeig2, Eng, Enpp4, Ern1, Erf, Etv6, F2r, Fads1, Fam110a,
Fcho2, Fn1, Fnbp4, Fosl2, Frmd6, Furin, Fut8, Gabarapl1, Gabbr1, Galnt6, Gas2l3, Gclm, Gcnt1, Glipr1, Glul, Gramd1a, Gse1, Gstm1, Gvin-ps6, Gvin2, Gvin4, H1f0, H2-Q4, H2-Q5, H2-Q7,
Heatr5a, Hid1, Hk2, Hnrnph1, Homer1, Cpd, Hspa2, Hspa4l, Ifitm3, Ifngr1, Ifrd1, Igf1r, Igtp, Iigp1, Impact, Incenp, Ints6l, Iqgap2, Isca1, Itga3, Itga6, Itgav, Itgb3, Itih5, Itpripl2,
Itsn1, Ivns1abp, Jmy, Jun, Kansl1l, Kit, Klf10, Klf9, Leng8, Litaf, Lmo2, Lpin2, Lrp1, Lrrc58, Luzp1, Maged1, Man2a2, Map2k3, Mapk6, Mapkapk3, Marcksl1, Marveld1, Mcfd2, Med12l, Med14,
Med22, Mfng, Mfsd6, Mib1, Mllt3, Mob1b, Msi2, Mtf2, Myb, Myof, Ndrg1, Nedd4, Neo1, Nfat5, Nfkbiz, Ninj1, Nr4a1, Nr4a3, Nufip2, Ocrl, Paf1, Pbx1, Pcyt1a, Pear1, Pfkfb3,
Plcb3, Plk2, Plscr1, Pmepa1, Pnisr, Pogk, Ppa1, Prdx6, Ptpn12, Ptprs, Tns1, Qsox1, Rai1, Rarg, Rnf24, Rock2, Rps3a2, S100a6, Samsn1, Saraf, Sbno2, Selenon, Setd7, Ski, Skil,
Slc12a2, Slc39a13, Slc41a1, Slc5a3, Slco4a1, Slk, Smim3, Snrnp70, Socs3, Sord, Sort1, Spn, Spns2, Spred1, Srrm2, Srsf5, Ss18, Stat3, Stmn1, Stxbp5, Syne2, Tacstd2, Tbc1d8, Tex2, Tgfbr3,
Tgm2, Tgtp1, Tgtp2, Tinf2, Tmbim1, Tmem176a, Tmem176b, Tnfrsf1a, Tsc22d1, Tspan3, Tut7, Twf1, Txnrd1, Uba7, Uhrf2, Ulk1, Vmp1, Vwf, Wls, Wsb1, Wwc2, Zc3h7a, Zfp598, Zfp773, Znrf1

Down-regulated or lower (250):
4930523C07Rik, 5031439G07Rik, 9930111J21Rik2, Abca1, Ablim1, Acp5, Acss1, Actb, Actr3, Add3, AI467606, AIM1, Akna, Ankrd44, Anxa6, Arhgap25, Arhgap26, Arhgap30, Arhgdib, Arhgef18, Arhgef3, Atp2a3, B3gnt8, B4galnt1, Bach2,
Bin1, Bmp2k, Btk, Calhm2, Camk1d, Capg, Ccdc88c, Ccm2, Cd37, Cd38, Cd55, Cd72, Cd74, Cd79a, Cd79b, Cdc42se2, Cep85, Ciita, Cmah, Cnn3, Coro1a, Cotl1, Crip1, Csk, Ctsh,
Ctss, Ctsz, Cxcr5, Cyb561a3, Cyba, Cyrib, Dbnl, Cr2, Dennd4b, Dgkd, Dock10, Dock8, Dok3, Ephx1, Ero1b, Esyt1, Ets1, Evl, Ezr, Fam111a, Fcer2a, Fchsd2, Fgd2, Fli1, Foxp1,
Gdf11, Gga2, Gimap1, Gimap6, Gimap8, Gimap9, GM15662, Gm2a, Gm9843, Gng2, Gpd1l, Gpr18, Grb2, Grk2, Grk6, Gvin3, H2-Aa, H2-Ab1, H2-DMa, H2-DMb2, H2-Eb1, H2-Oa, H2-Ob, Hba-a2, Hbb-bs,
Helz2, Hhex, Hvcn1, Icosl, Ifi30, Ikzf1, Il10ra, Il16, Il21r, Il4ra, Inpp5d, Inpp5f, Iqgap1, Irf4, Irf5, Irf8, Itga4, Itgal, Itgb2, Itgb7, Itpr3, Kbtbd11, Kif21b, Klf2, Lax1,
Lbh, Lck, Lgmn, Limd2, Lpcat1, Lrrk2, Lsp1, Ltb, Ly6e, Ly9, Lyn, Man1a, Map3k1, Map4k1, Mical1, Mob3a, Mgat1, Mrtfa, Psap, Mtmr4, Mtss1, Myo1e, Myo1g, Napsa, Nedd9,
Notch2, Cnp, Nrm, Nrros, Nxpe3, P2ry10, Parp1, Pdia4, Pdlim2, Pecam1, Pfn1, Pik3ap1, Pik3c2b, Pik3cd, Plekhm3, Pml, Pou2f2, Ppdpf, Ppp1r16b, Prag1, Prkcb, Prkd2, Prr5, Cap1, Ptp4a3,
Ptpn6, Ptprc, Ptprcap, Pxdc1, Pxk, Rac2, Ralgps2, Rapgef1, Rasa3, Rasgef1b, Rcsd1, Rgs14, Rhoh, Rassf4, Rin3, Ripor2, Rubcn, S1pr4, Samhd1, Sash3, Satb1, Sbk1, Scd1, Sdc4, Sell,
Selplg, Sema4b, Sema4d, Serpinb1a, Sh3bgrl3, Sh3bp5, Sh3kbp1, Shisa5, Sipa1, Slc15a4, Slc28a2, Lat2, Slfn2, Snn, Snx2, Snx20, Snx30, Snx8, Sorl1, Sp100, Spib, Add1, St6gal1, St8sia4, Stk10,
Stk17b, Swap70, Syk, Tagap, Tbc1d10c, Tbc1d14, Tcf7, Tgfbr2, Tmem229b, Tmsb10, Tmsb4x, Tnfrsf13b, Tnfrsf13c, Lcp1, Trim34a, Trim7, Trpv2, Tsc22d3, Unc93b1, Vars1, Vav2, Wdfy4, Wipf1, Zfp36l1, Zfp831

Gene set: Novo Dna Methyltransferases Hematopoietic GSE50775 2
Study: GSE50775
